Organism: Homo sapiens
Source: Enrichr library Old CMAP
Set type: genes differentially expressed after treatment with a drug or compound
Resource: http://www.broadinstitute.org/cmap/

Up-regulated or higher (100):
ABCB9, ACTN2, AIM2, AKAP5, ANP32A-IT1, APOC4, AREG, ARHGEF10, ARL3, ATM, BEGAIN, BMP4, CACNG1, CASP10, CCDC85B, CCR2, CEACAM1, CHST1, CLPS, CLTA, COL4A6, CSF1, CYP1B1, CYTH4, DKK3,
DLX4, DNAI2, DRD2, EXOSC2, FCGR2C, FCMR, FEZF2, GATA3, GJA9, GLB1L, GNL3L, GPT, H3C11, HHAT, HSPA6, HUS1, ICA1, IGHM, IGL, IL36RN, IQCC, KCTD17, KLF6, LCK, LILRA6,
LIME1, LRP2, LTK, LYVE1, MAN2A2, MAP2K5, MAP7D3, MBNL3, MCF2L, MMP25, MRPL41, MTERF4, MYH14, NBR2, NFATC1, NRF1, NRP2, PDCD2, PDE4DIP, PDK4, PIPOX, PLA2G3, PLEKHG3, PROZ, RIMS3,
RPL10L, SCUBE2, SEMG2, SLA, SLC2A9, SLC5A2, SPAM1, SSX3, STK24, STOML1, TACC1, TAS2R10, TCP10L3, TFAP2B, THRA, TMPRSS6, TRIM14, TTC38, TUT4, UBA6, URB1, VIPR2, ZNF224, ZNF235, ZNF652

Down-regulated or lower (100):
- PTCD2 (pentatricopeptide repeat domain 2)
- FKBP10 (FKBP prolyl isomerase 10)
- STARD3 (StAR related lipid transfer domain containing 3)
- LMTK1 (lemur tail kinase 1)
- SAA4 (serum amyloid A4, constitutive)
- LMNB1 (lamin B1)
- AAAS (aladin WD repeat nucleoporin)
- RNPEPL1 (arginyl aminopeptidase like 1)
- ANXA2P1 (annexin A2 pseudogene 1)
- CD82 (CD82 molecule)
- TUBA3D (tubulin alpha 3d)
- ZNF214 (zinc finger protein 214)
- YY2 (YY2 transcription factor)
- SUV39H2 (SUV39H2 histone lysine methyltransferase)
- FANCE (FA complementation group E)
- SLC4A8 (solute carrier family 4 member 8)
- MFHAS1 (multifunctional ROCO family signaling regulator 1)
- H1-6 (H1.6 linker histone, cluster member)
- PMPCA (peptidase, mitochondrial processing subunit alpha)
- GNG7 (G protein subunit gamma 7)
- HAMP (hepcidin antimicrobial peptide)
- IFT54 (intraflagellar transport 54)
- ZBTB22 (zinc finger and BTB domain containing 22)
- ZCWPW1 (zinc finger CW-type and PWWP domain containing 1)
- EDC4 (enhancer of mRNA decapping 4)
- MGP (matrix Gla protein)
- RNF39 (ring finger protein 39)
- ZNF675 (zinc finger protein 675)
- USP5 (ubiquitin specific peptidase 5)
- RNF126P1 (ring finger protein 126 pseudogene 1)
- MTA2 (metastasis associated 1 family member 2)
- MICOS10P1 (MICOS10 pseudogene 1)
- GLS2 (glutaminase 2)
- PRB3 (proline rich protein BstNI subfamily 3)
- ZNF222 (zinc finger protein 222)
- EGF (epidermal growth factor)
- PDIA3 (protein disulfide isomerase family A member 3)
- PRKAA2 (protein kinase AMP-activated catalytic subunit alpha 2)
- CYB5R2 (cytochrome b5 reductase 2)
- WNT7A (Wnt family member 7A)
- PEX26 (peroxisomal biogenesis factor 26)
- RAB3A (RAB3A, member RAS oncogene family)
- SMR3A (submaxillary gland androgen regulated protein 3A)
- POLR3D (RNA polymerase III subunit D)
- NINL (ninein like)
- HERC6 (HECT and RLD domain containing E3 ubiquitin protein ligase family member 6)
- ZNF350 (zinc finger protein 350)
- SCN9A (sodium voltage-gated channel alpha subunit 9)
- LIMD2 (LIM domain containing 2)
- TSC22D4 (TSC22 domain family member 4)
- HOXA4 (homeobox A4)
- AMT (aminomethyltransferase)
- KRT8P12 (keratin 8 pseudogene 12)
- KPNA5 (karyopherin subunit alpha 5)
- BTC (betacellulin)
- CBX8 (chromobox 8)
- RPL23AP32 (ribosomal protein L23a pseudogene 32)
- PDE12 (phosphodiesterase 12)
- FGL1 (fibrinogen like 1)
- H1-0 (H1.0 linker histone)
- PICK1 (protein interacting with PRKCA 1)
- MAP3K7CL (MAP3K7 C-terminal like)
- SLC5A5 (solute carrier family 5 member 5)
- CNGB3 (cyclic nucleotide gated channel subunit beta 3)
- HOXC4 (homeobox C4)
- POLL (DNA polymerase lambda)
- ELMO3 (engulfment and cell motility 3)
- EPHX2 (epoxide hydrolase 2)
- LY86 (lymphocyte antigen 86)
- GABRA2 (gamma-aminobutyric acid type A receptor subunit alpha2)
- HOXA6 (homeobox A6)
- BFSP1 (beaded filament structural protein 1)
- MDFI (MyoD family inhibitor)
- FAM120C (family with sequence similarity 120 member C)
- NPM3 (nucleophosmin/nucleoplasmin 3)
- FKBP5 (FKBP prolyl isomerase 5)
- HPN (hepsin)
- NPHS2 (NPHS2 stomatin family member, podocin)
- SGK2 (serum/glucocorticoid regulated kinase 2)
- IRF2BP1 (interferon regulatory factor 2 binding protein 1)
- ASPSCR1 (ASPSCR1 tether for SLC2A4, UBX domain containing)
- KCNJ12 (potassium inwardly rectifying channel subfamily J member 12)
- HOXA1 (homeobox A1)
- KRT31 (keratin 31)
- H3C2 (H3 clustered histone 2)
- IMPACT (impact RWD domain protein)
- METTL16 (methyltransferase 16, RNA N6-adenosine)
- AK5 (adenylate kinase 5)
- PTPRS (protein tyrosine phosphatase receptor type S)
- RNF43 (ring finger protein 43)
- CDHR2 (cadherin related family member 2)
- ATP13A2 (ATPase cation transporting 13A2)
- H3C3 (H3 clustered histone 3)
- CD101 (CD101 molecule)
- SMPD2 (sphingomyelin phosphodiesterase 2)
- H2BC14 (H2B clustered histone 14)
- GDAP2 (ganglioside induced differentiation associated protein 2)
- DGKE (diacylglycerol kinase epsilon)
- B3GNT4 (UDP-GlcNAc:betaGal beta-1,3-N-acetylglucosaminyltransferase 4)
- MED22 (mediator complex subunit 22)

Gene set: clidinium bromide-4499
